Organism: Homo sapiens
Source: Harmonizome dataset LINCS L1000 CMAP Chemical Perturbation Consensus Signatures
Set type: small molecule perturbation
Association: gene-small molecule associations by differential expression of gene following small molecule perturbation
Measurement: gene expression by L1000 assay

Increased expression (11):
- NSDHL (NAD(P) dependent 3-beta-hydroxysteroid dehydrogenase NSDHL)
- ALPI (alkaline phosphatase, intestinal)
- INSIG1 (insulin induced gene 1)
- FGF8 (fibroblast growth factor 8)
- MECP2 (methyl-CpG binding protein 2)
- CRYBA2 (crystallin beta A2)
- MAMLD1 (mastermind like domain containing 1)
- MICA (MHC class I polypeptide-related sequence A)
- CALCR (calcitonin receptor)
- FDPS (farnesyl diphosphate synthase)
- ACOXL (acyl-CoA oxidase like)

Decreased expression (14):
- TLR4 (toll like receptor 4)
- NAT2 (N-acetyltransferase 2)
- CANT1 (calcium activated nucleotidase 1)
- DNAJA3 (DnaJ heat shock protein family (Hsp40) member A3)
- GPA33 (glycoprotein A33)
- LSM5 (LSM5 homolog, U6 small nuclear RNA and mRNA degradation associated)
- CD1A (CD1a molecule)
- OR7A5 (olfactory receptor family 7 subfamily A member 5)
- NOX1 (NADPH oxidase 1)
- SLC25A20 (solute carrier family 25 member 20)
- CCR1 (C-C motif chemokine receptor 1)
- ATP10B (ATPase phospholipid transporting 10B (putative))
- TLR8 (toll like receptor 8)
- NR2E1 (nuclear receptor subfamily 2 group E member 1)

Gene list: BRD-K24722667
